Gene set: CMAHP KO mouse GSE16438 sample 1124
Species: Mus musculus
Database: Enrichr library Gene Perturbations from GEO
Study: GSE16438
Set type: genes differentially expressed after knockdown, knockout, mutation or overexpression of the named gene
Resource: http://www.ncbi.nlm.nih.gov/geo/

Up-regulated or higher (323):
Ephx2 Flot1 Upf1 Idh3a Arl3 Prkaca Gstk1 Arhgap20 Atp5me Rhob Gm10401 Dbp Sln Aco2 Pdk4 Prickle1 Cd163 Pcp4l1 Dgat2 Tcap Pik3ip1 Cdc42ep3 Fam174b Ank2 Rere
Tmem250 Cyc1 Gpt2 Cuta Htra1 Ryr2 Rpl28 Qrich1 Hacd3 Gltp Atp2a1 Gabarapl1 Smg7 Emc1 Aph1a Tgfbr3 Slc2a4 Igkv8-30 Ptprm Abcc9 Sec16a Midn Fxyd1 Mfhas1 Jup
Cnst Saraf Idh1 Gm5643 Gpr155 Samm50 Tapbp Ndufs6 Ptgds Aldh5a1 2310022A10Rik Mfn2 Vegfb Ak1 Hnrnpa0 Inafm2 LOC100503055 Cyp2e1 Hbb-b1 Bend3 Ndufv1 Cap2 Usp2 Ank Scd1
5330406M23Rik Bag6 Sdhc Clybl Ehd4 Kif1b Cpeb3 1200016E24RIK Ca3 Gatad1 Ptp4a3 Pdcd4 Snx17 Cox4i1 Acaa2 Anapc5 Srsf5 Gpat3 Rab11b Myl9 Calr Fgf13 Urod Igkv6-23 Lsm14b
Setd1b Ampd3 Fsaf1 Actn2 Phlpp1 Egln1 Apold1 Aox1 Ddt Rnf44 Mmachc Atp5f1e Aldh2 Ndufs2 Ogdh Rplp2 Rnf111 Pdk2 Asb11 Dkk3 Zscan25 Atp1a2 Slc27a1 Actc1 Art1
Scarb2 Tob2 Hamp Plin5 Ivd Dhrs3 Unc45b Adrm1 Ces1d Lamp1 Pfkfb1 Inmt B3GNT1 D2hgdh LOC100505173 4930429F24Rik Ppat Pdzd2 Mid1ip1 Ppm1k Corin Pim3 Ddit4 Herpud1 Tmbim6
Eci1 BC094435 Tstd2 Gab1 Acsl1 Cfd Dsc2 Clu Mtfp1 Amd1 Gpc4 Ndufs7 Bpifa1 Scn4b Scamp3 Psap Kxd1 Tcea3 Aldh9a1 Cdh2 Pcnt Nfkbia Pttg1 Arrdc3 Selenbp1
Foxo3 Glul Cacna1c Hba-a2 Insig1 Osbpl11 Ech1 Chchd10 Tef Noa1 Tmem18 Nppa Epas1 Atp5f1a Rgs2 Akap12 Rhobtb1 Lonrf1 Hk2 Atp5mc3 Dsg2 Sephs2 Retnla Gstm2 Shld1
Gm12508 Parm1 Gpi1 Syde2 Itfg2 Pgm5 Emilin2 Clic4 Adipoq Gpc1 Pgm2 Ttll1 Nrn1 Nudt3 Alkbh5 Macrod1 Atp5f1d Hadha Acat2 Ndufs1 Fosl2 Mitf Clip4 Pxdc1 Lgals4
Csde1 Hrc Rps28 Kcnj5 Alpk3 Myl7 Fhod3 Abcd3 Ndufb7 Lypd8l Mup7 Rnf187 Rrn3 Cited2 Mylk4 Txlnb Tecpr2 Gm16374 Atp2a2 Tmod1 Tfdp2 Ptgr3 Gstm1 Tmem170b Mical3
Pdp2 Gstp1 Cox8b Pfas Mt2 Cisd3 Mief2 Igkv15-103 Cox6a2 Got1 Kdm6b Dag1 Nfia Pik3r1 Arhgap44 Acacb Mmd Aldoa Gpam Tomm34 Jchain Pfkm Dglucy Decr1 Lmod2
Lmtk2 Pygb Acot2 Lpin1 Pygm Slc44a2 Myh6 Csnk2b Nedd4 Rbm20 Scgb1a1 Cstf2t Acss1 Ldhb Mylk3 Tmem182 Eno1b Mfn1 Pink1 Smim1 Mt1 Kmt2d Osbp Ndufs3 Phkg1
Got2 Nnt Nap1l4 Cyfip2 Larp1 Rps8 Gm8225 Mrpl39 Twnk Nfe2l1 AW987390 Acadvl Klhl21 Acta2 Mccc1 Susd6 Paqr9 Limch1 Tor1aip1 Fitm2 Slc2a1 Gpx3 Entpd5

Down-regulated or lower (276):
2700079J08Rik, 5031426D15Rik, 5830469G19Rik, Abra, Acot13, Acot9, Acta1, Actg1, Acyp2, Adcy7, Adprhl1, Ahsa2, Ankrd1, Ankrd23, Anxa1, Anxa2, Anxa3, Aplnr, Apoo, Arpc3, Aspn, Atp5mj, Atp5pb, Atp5pf, Atp5po,
Atp6ap2, Atp6v0e, Atp6v1d, AW112010, B230337E12Rik, B2m, Basp1, BC010981, BC028528, Bcl6b, Bgn, Cacybp, Calm1, Calm2, Capza1, Casq2, Cav1, Ccl21a, Ccn2, Ccnl1, Cd34, Cd53, Cd59a, Cd74, Cfh,
Cfl1, Chchd2, Chordc1, Ckmt2, Clic1, Clic5, Cnbp, Col1a1, Col1a2, Col3a1, Col4a1, Col5a2, Col6a1, Commd3, Comp, Cop1, Cops2, Cox6c, Crip1, Csrp3, Cst3, Ctss, Dcn, Dmd, Dnaja1,
Dnajc15, Dstn, Dynll1, Dynlt3, Ecrg4, Eef1a1, Eif3e, Emc2, Emp1, Emp3, Erdr1x, Ero1a, Fhl2, Fkbp3, Fnip2, Frmd5, Fstl1, Fxyd5, Fxyd6, Gask1b, Cycs, Gm10268, Gm10335, Gm12191, Gm13363,
Gm13430, GM19586, Gm20747, Gm2897, Gm3150, Gm3373, GM3601, Gm4076, Gm5526, Gm5805, Gm6788, Gm7536, Gm9790, Gng10, Gng11, Gpx8, Guk1, Gvin1, H2-Eb1, H2-L, H3f5, Hacd1, Hexa, Hey1, Higd1a,
Hmgb1l, Hopx, Hprt1, Hsp90aa1, Hspa1b, Hspa8, Hspb7, Hspe1, Hsph1, Igfbp7, Itgb1bp2, Itgbl1, Itpripl2, Klf10, Lgals1, Lgals3, LHFP, Lilrb4a, Lmo2, LOC100044627, LOC100503721, LOC100504949, LOC630855, Lpp, Lsm3,
Lum, Lyz2, Mcf2l, Med21, Meox1, Mfap4, Mfap5, Mgp, Mmp12, Mmp2, Mndal, Morf4l2, Mpc1, Pfn2, Mrpl32, Myh7, Myl1, Myl6, Mylpf, Naca, Drg1, Ndufb11, Ndufb5, Nmrk2, Nppb,
Nrep, Nupr1, Ogn, Id3, Pdpn, Pebp1, Pfdn1, Phlda1, Phldb2, Picalm, Pls3, Pmpcb, Rbp7, Postn, Ppargc1a, Ppia, Ppib, Ppic, Ppp1r3c, Prdx1, Prdx3, Prelid3b, Psma4, Psmb6, Psmb7,
Psmd12, Psmd6, Ramp2, Rap1a, Rbp1, Rcan1, Rell1, Rhoc, Rpl11, Rpl15, Rpl17-ps10, Rpl17-ps9, Rpl19, Rpl22l1, Rpl23a, Rpl27a, Rpl3, Rpl31-ps12, Rpl32, Rpl35a, Rpl36a, Rpl39, Rpl4, Rpl7, Rplp1,
Rps12, Rps24, Rps27a, Rps3a1, Rps7, S100a10, S100a11, S100a4, S100a6, Samd9l, Sar1b, Sdhb, Selenop, Sem1, Sfrp2, Spp1, Sh3bgrl, Slc30a4, Smpx, Snrnp27, Sparc, Srgn, Srp19, Sucla2, Sult1a1,
Tceal9, Tcim, Thbs1, Timm10, Timm23, Tmsb10, Tmsb4x, Tnfrsf12a, Tnnc1, Tomm20, Tomm5, Tpm4, Tpt1, Tstd3, Tubb2a, Tyrobp, Ugp2, Uqcrb, Uqcrh, Vbp1, Vdac3, Vim, Ypel2, Ywhah, Ywhaq,
Zranb2
